# COX7A1

Organism: Homo sapiens
Source: CM4AI KOLF21J CRISPRi Gene Perturbation Atlas, Harmonizome

Up-regulated genes (216):
ASB9, PCDHGB1, HSD17B13, TMPRSS7, LOC124904542, LCA5L, AGT, IGLON5, CBY2, ZFAND2A, TPRX1, GTF2A1L, BICRA, ACTL8, NPIPA7, RPH3A, DNAH1, NPPC, SPAG7, COX8C, CX3CL1, PTGER3, ABI3BP, TNFSF15, C1QTNF7,
NXPH3, CCL27, TNFRSF13B, C22orf31, MLF2, SIM2, UBE3C, PARP15, ICAM5, PLD5, SLC5A11, PTPRQ, ANGPTL3, SNAI2, APOB, IMP4, GMNC, SPACA5, HSPB9, TCAP, PLA2G2A, PDE7B, C17orf107, RASGRF1, CD5,
ITGB3, GCSAM, BAHCC1, ABCC9, SHOX, MSANTD1, SDHAF4, SPATS1, IKZF3, ICAM2, HTR6, TMOD1, FITM1, TGFBRAP1, PBX3, INPP1, GGN, STAB2, TGM2, EVI2A, C6orf163, LPIN3, SPEM1, HCK, TMEM184A,
VWC2L, ST6GALNAC1, MARCOL, GPR62, SPINT4, C20orf144, TMEM151A, PMP2, C1orf232, ALOX5AP, PLEK2, KLK7, DEFB131B, MID2, ADCY4, RGPD5, RPP21, SLC31A2, MCM8, CLDN11, TMIGD3, BBS4, FGF10, FAM9B, NRAP,
OAZ2, AVPR1B, KCTD14, ITGA5, AADACL3, PLN, SAMD11, SLC6A18, TMEM52B, CTBP2, CLDN5, CIMIP2A, BTF3L4, SLC5A1, AFG2A, CD160, GLYATL1B, SUMO4, S100A2, LGALS7B, SV2C, THOC2, GC, CYS1, S100A14,
SPOCK2, SPRR2F, INCENP, AGBL4, DOHH, MYZAP, LHX2, CTAGE9, QRFP, ABCA9, FAM163A, CABP7, GSTT4, CLCNKB, PRODH, CCDC59, RAB44, TLDC2, KCTD4, ABHD1, COL15A1, H4C14, LCP2, GJA4, RNF224,
DES, NUTM2B, CCK, CPHXL2, MYH7B, SPDYE6, RRH, TDO2, GLIPR1L2, KISS1, PCDHGA11, SLC1A7, CIMIP5, C16orf78, CD52, MTTP, CYP2F1, ABCG8, KCNC2, DHH, RSPH10B, EFCAB13, AMDHD1, MAEL, WNT9B,
DNAAF3, STING1, STKLD1, ASB16, CLCN7, PTPA, FYB2, PABPC1L2A, BEND6, FAABTP, B4GALNT1, IRGM, TNPO3, RNF227, TLR5, CHRM4, LGALS4, HESX1, EPCIP, CDKN2A, MEIS1, DRC5, TGM7, SLC22A8, TGM3,
DCDC2B, IRAG2, PNLIPRP1, VSTM1, LY6H, MLN, ACSBG2, NT5DC4, SPHKAP, PCYT1B, PIWIL4, GNG8, ADIRF, C1orf87, CDHR5, SULT1E1
